Set: CPC017 A549 6H-pkc-412-10.0
Species: Homo sapiens
Database: Enrichr library LINCS L1000 Chem Pert
Set type: genes differentially expressed after treatment with a drug or compound
Resource: https://clue.io/

Up-regulated or higher (53):
ABR, ACOX3, ADCY9, ADD3, AGK, AKAP13, ALOX5AP, APEH, APOOL, ATN1, ATP9A, ATXN10, BIN3, C2CD5, CAPN10, CAV2, CBFA2T2, CD3E, CDH3, CDK10, CEP68, CHRDL1, CLU, CYP1A2, CYP2E1,
DOCK6, ECEL1, ENSA, ERG28, FBXO24, FBXO9, FKBP1A, GAPVD1, GCLC, GNB5, HCCS, HEG1, HRH3, ITGA2B, KAT8, KIF5B, LDOC1, MIA2, MTMR7, NAXD, NOTCH1, NPHS1, SLC35A3, SYK, SYTL2,
TRIM13, UBE3C, ULK2

Down-regulated or lower (38):
ZYX, SLC22A1, NYX, BTC, GATA3, ACAA1, LMF2, PLP1, ATRX, PPIG, ARHGAP25, CNNM3, CSF2RA, PLSCR2, ACSBG1, ESS2, DKK3, IFNA2, ARFRP1, SH3BP5, KIF5C, RNASEH2A, ZSCAN12, IDH2, EPB41L2,
AURKA, GYG2, PMS2P3, MELK, AKTIP, ZNHIT2, DLK2, SLC30A10, RPL31, SLC29A1, FAM149B1, SPEN, ZSCAN16
